Gene list: CPC006 HT29 6H-hki-272-10.0
Species: Homo sapiens
Database: Enrichr library LINCS L1000 Chem Pert
Set type: genes differentially expressed after treatment with a drug or compound
Resource: https://clue.io/

Up-regulated or higher (32):
- ABL1 (ABL proto-oncogene 1, non-receptor tyrosine kinase)
- ADAM17 (ADAM metallopeptidase domain 17)
- ADH5 (alcohol dehydrogenase 5 (class III), chi polypeptide)
- ARHGAP28 (Rho GTPase activating protein 28)
- ATP6V0E1 (ATPase H+ transporting V0 subunit e1)
- BATF (basic leucine zipper ATF-like transcription factor)
- CA12 (carbonic anhydrase 12)
- CACNG4 (calcium voltage-gated channel auxiliary subunit gamma 4)
- CACNG5 (calcium voltage-gated channel auxiliary subunit gamma 5)
- CACYBP (calcyclin binding protein)
- CBFA2T2 (CBFA2/RUNX1 partner transcriptional co-repressor 2)
- CDH3 (cadherin 3)
- CDHR1 (cadherin related family member 1)
- CDK2 (cyclin dependent kinase 2)
- CFAP45 (cilia and flagella associated protein 45)
- CLCN7 (Cl-/H+ antiporter 7)
- CLPX (caseinolytic mitochondrial matrix peptidase chaperone subunit X)
- COL1A1 (collagen type I alpha 1 chain)
- CR2 (complement C3d receptor 2)
- DLGAP1 (DLG associated protein 1)
- DLGAP4 (DLG associated protein 4)
- DSG2 (desmoglein 2)
- DTL (denticleless E3 ubiquitin protein ligase adapter)
- EP400 (E1A binding protein p400)
- EPRS1 (glutamyl-prolyl-tRNA synthetase 1)
- FN1 (fibronectin 1)
- GMNN (geminin DNA replication inhibitor)
- LEPR (leptin receptor)
- NAXD (NAD(P)HX dehydratase)
- NOTCH1 (notch receptor 1)
- PTK2B (protein tyrosine kinase 2 beta)
- TRIM13 (tripartite motif containing 13)

Down-regulated or lower (11):
- ARHGAP25 (Rho GTPase activating protein 25)
- ATP5MJ (ATP synthase membrane subunit j)
- AURKA (aurora kinase A)
- CALM1 (calmodulin 1)
- EN1 (engrailed homeobox 1)
- HOXB8 (homeobox B8)
- NOS3 (nitric oxide synthase 3)
- NRAS (NRAS proto-oncogene, GTPase)
- RUVBL1 (RuvB like AAA ATPase 1)
- SMNDC1 (survival motor neuron domain containing 1)
- TBC1D9 (TBC1 domain family member 9)
